# KIT knockdown 96h A549

Organism: Homo sapiens
Source: Enrichr library L1000 Kinase and GPCR Perturbations
Set type: genes differentially expressed after knockdown, knockout, mutation or overexpression of the named gene
Resource: https://clue.io/

Up-regulated or higher (300):
ZNF639, OSGIN2, RRH, DCHS2, NOL10, SUPT7L, PRDM9, BLZF1, GNB5, FLJ11292, OR7E19P, IQCK, HABP4, RIMS2, PRKACG, SP2, LOC155060, PPIL6, VWA7, BBS7, CNOT4, MAP1LC3C, ABL2, SPTBN5, BRWD1,
SLC4A5, HS2ST1, RAB3GAP1, GRM5, RBM41, CEP290, PPP1R10, DDR1-DT, C8orf44, DCAF13, ARR3, PCDHA5, SYK, TECTA, LOC100128640, ZNF419, MCM3AP, N4BP3, MASP1, HEXA-AS1, WDR91, IQSEC2, RPL23AP32, PCNX2, MED25,
CIITA, NENF, HCRT, ARMC9, CC2D1A, FAM224A, UVRAG, RNLS, DCTN1, ADAMTS8, OR1F2P, ZFHX2, BTBD7, NEK1, GPER1, FAM90A1, BRSK2, FBXL2, ADRA2B, DOP1A, MAP7D3, KIAA1654, AFF3, HSF2BP, ICAM1,
TEDAR, LINC00474, RALGAPA1, YIPF4, ASMTL-AS1, H2AP, LOC100287483, BBS9, ULK4, CADM3, TCL6, DCLK2, PARP6, RPRD2, MYO15A, SEMA3D, OLIG2, OXCT1, PDE12, BTN2A3P, SERPINA3, PDX1, PHF3, SPATA31C2, MPPED2,
PRO2012, GRM7, CSN2, MMP26, CD22, CNGB1, EMX1, MYT1, CYP2A7P1, ATF7, GRIA4, ASIC2, ICAM5, PHKG2, TAF1C, GPATCH4, TRPC7, IFT54, IBA57, F2RL2, MMP24, WSCD2, C2CD3, SLC2A11, LOC100294145,
PRLR, L3MBTL1, SOS2, OR7E156P, WNT8B, RGS6, BRAP, KRT38, MAP3K7, MED14, GDF11, NEURL1, PLAAT2, GABRA3, ERC1, SP100, KRTAP1-3, CDC42BPA, RFX3, OR7A17, SHC3, TRHR, GPR50, CDKL2, ATN1,
BTNL2, SETD4, VPS45, EPHA3, PLEKHG3, CRYBB2P1, TMEM70, SBNO1, RBM4, TUBB7P, FBXO22, GON4L, KATNIP, ZFR, ZIC4, KIF3A, CUL9, NR5A1, ETV2, RHEB, KPLCE, VPS13B, REPS1, TACR1, MKRN3,
LOC100507164, TAF1, COLQ, ZNF277, CHRNA6, GNL3LP1, RGSL1, SIGLEC8, OCLM, RUNX2, IGF2-AS, GPR75, GOLGB1, TIGAR, WSCD1, TMEM8B, ADAM20, EEA1, TEX41, MSI1, AGFG2, DNAH2, SNX1, PRKCQ, POLH,
LRIT1, ZKSCAN5, CLASP2, SEMA4F, KLF17P1, SBF1, INE1, TRIM26, MED31, CIRSR, GNAT2, MTERF1, GPR68, KIR2DS1, USB1, KDM4A, CNOT2, PHF20L1, UNC13A, SLC1A6, LCOR, TFDP3, HBEGF, TLL2, HEATR6,
PRKN, KCNMB3, MRPS18C, NLGN1, GNAT1, AP4S1, IFNA6, HES2, DCAF4, CT55, TRIM62, DTNB, PLAC4, MAG, DNAJC28, LPAL2, TBL1Y, HMHB1, METTL5, LOC647070, ZNF79, LPCAT3, KIR2DS4, DHX57, TRMT9B,
HLA-DOA, CFAP74, CHRNE, LOC100131510, HSPA12A, ITGB3, NR2E3, JMJD7, SEZ6L, PIK3C3, DHRS12, MCF2, IDUA, NIPAL3, TRIM38, SPIN2A, PCDHGA8, SCRN3, FRS3, LLPH, TRPC3, CCDC57, URB1, ASIC3, LOC92249,
EVI5, ANKRD26, MED12, ZNF343, UNC45A, SUGP1, CHRNA10, SLCO1A2, LINC03124, FRMD1, KISS1, MAN2C1, P2RX3, SLITRK2, ERC2-IT1, GOLGA6A, PPP4R2, ZSCAN12, ESS2, RAB40A, AP3B2, ZNF484, KRT8, RAD21L1, KIF25-AS1

Down-regulated or lower (300):
A4GNT, ABCD1, ACADS, ADAMTS2, ADCY2, ADRA1B, ALG3, ALPI, AMELX, AP5S1, APH1B, ARF4, ARHGEF16, ARL4D, ARVCF, ATF6B, ATG10, ATP11A, ATP1B1, ATXN2L, AVPR1B, BMP8B, BRD3, BUB1, CACFD1,
CACNB1, CACNG4, CACTIN, CAPN10, CBFB, CCDC82, CCDC9, CCN4, CDH15, CDH20, CDH7, CDK2, CEBPB, CFL1, CLTA, CNOT9, COL6A2, COQ3, COQ7, COX10, CPLANE2, CRHR2, CRTC1, CRYGB, CTCF,
CTDSP1, CWF19L1, CYLC1, DDX23, DDX28, DDX51, DGKQ, DHODH, DNAAF8, DOHH, DRC3, DRICH1, DUS2, DUX1, ECE1, EDA2R, EFNA2, EIF5, ELL, EPN1, ESRRA, EXTL3, F2RL3, FAM110D, FBXW10B,
FGF8, FLJ20712, FOXC2, FOXH1, FOXL1, FOXP3, FOXRED2, FRMD8, FUT7, FZR1, G6PD, GCGR, GCKR, GFER, GGT5, GIGYF2, GIPC1, GIPR, GJA9, GJB1, GLI3, GLYR1, GNAS, GPR135, GPR31,
GPR4, GPT, GUCY1A2, H2AC16, H2AX, H2BC13, H6PD, HDGF, HIVEP3, HMGB1, HMGXB3, HNF1A, HNF4A, HNRNPA3P1, HTR5A, HTR6, HYAL2, ID2B, IGH, IGHG1, IKZF4, IL17A, IL18RAP, INCENP, INPP5K,
INSRR, IRGC, JADE2, JAK3, JMJD6, JPT2, KCNA4, KCNAB2, KCNC4, KNL1, KRT81, LBX1, LIMD1, LMTK2, LOC100129648, LOC100506571, LOC80054, LRCH4, LRRC3, MAFK, MAZ, MBD2, MBD3, MBTPS2, MC3R,
MCHR1, MED9, MLEC, MMP20, MPL, MRM1, MRPL20, MRPS34, MS4A2, MTMR1, MTMR8, MVK, MYBPC3, MYF6, MYOG, NCAPH2, NCLN, NECTIN1, NEUROD4, NFX1, NIN, NKIRAS2, NOS2, NPFFR1, NRF1,
NUP188, NXPH3, OPN1SW, OR5I1, OXA1L, PADI4, PAK4, PAPOLB, PAX1, PAX7, PAX9, PCBP1, PCDH1, PCDHA6, PCDHB17P, PCDHGA11, PGAM1, PIGO, PITPNM3, PITX3, PKMYT1, PLEKHG6, PLEKHH3, PNPLA2, POLDIP3,
POLR2D, POU3F4, POU6F1, PPARA, PPIA, PPP2R5A, PPP2R5D, PRDM8, PRPF4, PRRX2, PRSS22, PRX, PSKH1, PURG, PUS7L, RAB40C, RANGAP1, RARG, RARS2, RCC1L, RDH5, RECQL5, RER1, RIN3, RMDN3,
RNF122, RNF126, RNF17, RORB, RPL30, RPL7A, RPL8, RPLP0, RPLP1, RPN1, RPS15, RPS18, RPS2, RPS24, RPS6KA4, RRAGA, RTEL1, RXRB, SAA3P, SAC3D1, SAFB, SBNO2, SDHAF1, SEC14L4, SEMA6B,
SEMA7A, SH3GL1, SHBG, SHH, SHPK, SLC25A10, SLC25A42, SLC2A8, SLC35C1, SLC49A3, SLC5A2, SLC8B1, SMIM2, SNED1, SNTB2, SNX11, SOAT2, ST7, STARD8, TBL2, TBX4, TIMP1, TMEM94, TNPO2, TOP3A,
TPSG1, TRIM15, TRIM27, TRMU, TRPC5, TSPO2, TSSK1B, TTLL12, TUBA1B, TUBA4A, UCHL5, ULBP2, UNC5C, UTY, VAC14, VIPR2, WDR62, ZFP37, ZFPL1, ZNF143, ZNF205-AS1, ZNF76, ZNHIT2, ZSWIM1, ZWINT
